Organism: Homo sapiens
Source: Harmonizome dataset Tahoe Therapeutics Tahoe 100M Perturbation Atlas
Set type: drug perturbation
Association: gene-drug perturbation associations by differential expression of gene following drug perturbation
Measurement: gene expression by RNA-seq

Increased expression (100):
SERPINA1 IGFBP1 SERPINA3 IGF2 SVIL HSP90AA1 HSP90AB1 TIMP1 HIVEP2 RPS12 HSPD1 FAM107B RPL23 SAMD4A PDLIM5 RPL37A EXT1 MT2A RPS8 DTNA RPS19 ANKRD1 MBNL1 CCL20 PAWR
DSTN ITGA2 KYNU RACK1 MBNL2 FOXP1 FTL RPL12 ENO1 CRY1 DSPP CPE APLP2 RPLP0 DCBLD2 RPS17 RPL5 LDHA RPS3 ARIH1 POTEF CRIM1 SYNE1 EIF1 PCBP2
CTNNAL1 KLF6 GBE1 RPL9 RPS6 NAP1L1 FOSB KIF21A DHRS2 NPM1 TMSB10 TLE4 PALLD C3 RPL7 FERMT2 EIF5B NEDD9 SOX9 MYO1E EZR RPL18 RPL31 RPL17-C18orf32 AHR
FAT1 CALM1 DST MYADM TNFAIP3 TCIM PSMA7 RPL30 SIK3 SPATS2L ATP5F1E DNAJA1 SON EIF4G2 USP47 PDGFC EIF2AK2 CSGALNACT2 DIAPH1 ARID5B B2M TF CLIC4 RPS14 EXOC6B

Decreased expression (100):
FN1, APOB, FNDC3B, SLC38A2, EHBP1, SERPINE1, ERRFI1, EML4, RERE, ACSL4, MAML2, APOA2, VPS54, PTTG1IP, TM4SF1, GPC3, ZMYND8, ELL2, TPT1, RBM39, TMEM123, CP, NPAS2, PEG3, FBF1,
GMDS, A2M, TRIM26, SCD, NKD1, DLC1, ATP10A, ITGA1, ACSL3, PLOD2, MSI2, RAPGEF5, SESTD1, SDC4, PTPRM, PRAG1, SNTB1, RUNX1, UBE2D2, KDM3A, ZFHX3, MDM2, SORL1, ABCA1, STAU1,
MAGI2, OSMR, NDRG1, SLC7A2, LRMDA, ZFAND3, MBNL3, MALT1, ROCK2, EPAS1, NHSL1, MTUS1, TFPI, KDM7A, LAMA4, ARHGAP5, PLCB1, NINL, SPTBN1, BIRC6, TM9SF3, ABTB3, DOK6, ARFGEF2, PTPN12,
PRKCA, FRMD5, HSP90B1, IGF2R, TCF12, NPR2, ITPR2, SLC6A14, H1-0, MAP4K4, LPGAT1, DOCK5, HSPA5, DNAH17, DENND4A, ERO1A, GLG1, OSBPL10, CYTH1, FARP1, RAB1A, PATJ, PLEKHA1, NPEPPS, DHRS3

Set: Bentamapimod_HepG2/C3A
Bentamapimod perturbation in HepG2/C3A cell line (Tahoe Therapeutics)
